Organism: Homo sapiens
Source: Harmonizome dataset LINCS L1000 CMAP Signatures of Differentially Expressed Genes for Small Molecules
Set type: small molecule perturbation
Association: gene-small molecule associations by differential expression of gene following small molecule perturbation
Measurement: gene expression by L1000 assay

Increased expression (40):
DKK1 LCN2 TGM2 TENT5A P4HTM XIST NAV3 H2BC12 BCL6 PTGDS TXNIP ATF3 EGR1 CXCL8 SPINT2 TNS3 INPP4B TCF4 RGS2 CSGALNACT1 H2BC8 DUSP6 TRPM4 CLDN1 MMP9
PLAU PDE4B MAP7 CLIC4 IKZF1 1060P11.3 RFX5 IFITM1 ACP3 ALCAM UPK1B ADAM10 RPP38 TSPAN13 GALNT3

Decreased expression (29):
- TUBB2A (tubulin beta 2A class IIa)
- CFD (complement factor D)
- RTN2 (reticulon 2)
- DNAJB1 (DnaJ heat shock protein family (Hsp40) member B1)
- FSCN1 (fascin actin-bundling protein 1)
- PRUNE2 (prune homolog 2 with BCH domain)
- CDC42BPA (CDC42 binding protein kinase alpha)
- RNASE1 (ribonuclease A family member 1, pancreatic)
- POGLUT2 (protein O-glucosyltransferase 2)
- JAG1 (jagged canonical Notch ligand 1)
- RIDA (reactive intermediate imine deaminase A)
- LAPTM4B (lysosomal protein transmembrane 4 beta)
- ANPEP (alanyl aminopeptidase, membrane)
- TUBB2B (tubulin beta 2B class IIb)
- DFFA (DNA fragmentation factor subunit alpha)
- CALD1 (caldesmon 1)
- EIF5 (eukaryotic translation initiation factor 5)
- AZGP1 (alpha-2-glycoprotein 1, zinc-binding)
- DPYSL2 (dihydropyrimidinase like 2)
- CSRP1 (cysteine and glycine rich protein 1)
- AKAP1 (A-kinase anchoring protein 1)
- TXNDC9 (thioredoxin domain containing 9)
- CD24 (CD24 molecule)
- HSPA1A (heat shock protein family A (Hsp70) member 1A)
- DCLK1 (doublecortin like kinase 1)
- BEX1 (brain expressed X-linked 1)
- HSPA8 (heat shock protein family A (Hsp70) member 8)
- NFIB (nuclear factor I B)
- DNAJA1 (DnaJ heat shock protein family (Hsp40) member A1)

Set: BRD-A71459254_-666_HEPG2_6.0_h_10.0_um
